Gene list: CPC019 PC3 24H-BRD-K28120860-10.0
Species: Homo sapiens
Database: Enrichr library LINCS L1000 Chem Pert
Set type: genes differentially expressed after treatment with a drug or compound
Resource: https://clue.io/

Up-regulated or higher (20):
ABCA1, ADH5, AKT1, ALMS1, APEH, APOBEC3A, APOE, ASRGL1, BRCA2, CDHR1, CDKN2D, CLN5, CYP2R1, CYP2W1, ERLIN1, GRM5, PPP2R5D, SMC1A, SNCA, STEAP1B

Down-regulated or lower (9):
- AURKA (aurora kinase A)
- CNOT4 (CCR4-NOT transcription complex subunit 4)
- EED (embryonic ectoderm development)
- MAPKAPK2 (MAPK activated protein kinase 2)
- OXCT1 (3-oxoacid CoA-transferase 1)
- RAI14 (retinoic acid induced 14)
- RFC2 (replication factor C subunit 2)
- TIMM17B (translocase of inner mitochondrial membrane 17B)
- ZNF91 (zinc finger protein 91)
